# TTLL1

Organism: Homo sapiens
Source: Harmonizome dataset CM4AI KOLF21J CRISPRi Gene Perturbation Atlas
Set type: gene perturbation
Association: gene-gene perturbation associations by differential expression of gene A following perturbation of gene B
Measurement: gene expression by RNA-seq

TTL family tubulin polyglutamylase complex subunit L1 (NCBI Entrez Gene Database, 25809)

Increased expression (234):
DNAJC5B, GLYAT, PCDHGB3, RASSF10, SLC25A45, LRRC53, MSS51, PEX16, OR2J2, OLFM4, ISG20L2, UGT1A9, CARD16, OR52H1, RXFP3, CTRC, IZUMO3, SLC46A3, OR52A5, TMEM176B, DNASE1L2, RSPO1, DIRAS2, GPR26, SLC39A12,
PTGS2, CPLX3, PRR22, NMUR2, STEAP4, NWD2, KIAA1755, NPB, IL2RG, B3GNT6, SLC23A3, HCRTR2, ARSF, UNC45B, KLRK1, CLEC5A, S100A1, ICOS, PTK6, FGF9, ALB, OR9H1, SPI1, C20orf202, ACSL5,
SLC25A2, PAPOLB, ASB5, CFC1, TAF1L, GDF6, ACER1, LDB3, LOC124903372, CD8B2, MCTS2, H3C3, RTL9, GMCL2, FYB1, H3-5, ROPN1B, LRRC72, C9, NR0B1, FRMD7, FAM153A, NTRK1, GPR75, TMPRSS11B,
TMPRSS11A, ELF5, CST11, CD6, FOXD1, ZSWIM2, GSC, CDKN2C, PRR4, ARMS2, GZMM, AWAT2, TLR8, IL5, ANXA10, LY86, CCDC87, DHRS7C, OR5AU1, POF1B, GSTT2B, HMGB4, ARR3, CRYBB2, CLRN2,
CTAGE9, CD244, EDN3, MRLN, KCNK4, OR1B1, ZMYND10, SULT2B1, PLEKHS1, MAGEA11, BMX, C11orf97, IL17REL, CCL27, WNT7A, ISLR, OR4D2, CLEC1A, LRRC25, LGALS14, LY6G6D, NKX6-1, WNT2, DRC1, RIIAD1,
PRSS38, DLX2, SPHKAP, KISS1, THBD, P2RX2, SPATA9, SAMD7, CTXN3, ITGB2, SLC4A1, HTR1B, SLC36A3, GALNT5, MLC1, PODN, CETP, MAGEA12, FXYD4, CDCP2, NEUROD2, MRGPRX3, BPIFC, NXF3, NLRP3,
ANGPTL5, CLCA4, KCNJ10, PXT1, PLGLB1, MT1M, MC5R, PRAP1, PRRX1, ACOT11, TBXA2R, ZNF184, TMEM236, SLC5A8, POSTN, LRWD1, PABPC1L2A, FRK, SLC61A1, UMPS, MAK16, CA2, ZNF570, LINC02798, RNF152,
CNN3, OXT, TCEAL4, SH2D5, SYT4, MTIF2, OTUB1, NRDC, ANKRD13B, TP53INP2, JHY, MESD, CA9, VIM, COL6A2, PPIP5K2, APOO, MORC3, FAT4, USHBP1, ZNF569, B4GAT1, IDO1, SUMO2, LHCGR,
TRMT61B, ARF1, NDRG4, CHRNB3, MED4, SARAF, UBXN1, SACM1L, RAB43, GAS6, ZC3H15, FMO5, ARHGEF10L, SH2D1B, LTK, FH, EIF4EBP1, GSTO1, ARAP3, HAUS5, FAM221A, BTF3, TMEFF2, TBC1D7-LOC100130357, PPM1J,
SIDT2, DHCR7, SUMF2, EEF1D, ALG10, RMP64, CNPPD1, CXCL12, TMEM158

Decreased expression (122):
- NRGN (neurogranin)
- ZNF467 (zinc finger protein 467)
- TNFRSF13B (TNF receptor superfamily member 13B)
- SLC14A1 (solute carrier family 14 member 1 (Kidd blood group))
- TNR (tenascin R)
- ABCC9 (ATP binding cassette subfamily C member 9)
- CCDC144A (coiled-coil domain containing 144A)
- ACOT1 (acyl-CoA thioesterase 1)
- POU2AF1 (POU class 2 homeobox associating factor 1)
- FAM209B (family with sequence similarity 209 member B)
- MORC1 (MORC family CW-type zinc finger 1)
- SPATA32 (spermatogenesis associated 32)
- BTBD19 (BTB domain containing 19)
- PPP1R3A (protein phosphatase 1 regulatory subunit 3A)
- VPREB3 (V-set pre-B cell surrogate light chain 3)
- TGM4 (transglutaminase 4)
- AZGP1 (alpha-2-glycoprotein 1, zinc-binding)
- POU3F2 (POU class 3 homeobox 2)
- FAM221B (family with sequence similarity 221 member B)
- CA1 (carbonic anhydrase 1)
- HSF5 (heat shock transcription factor 5)
- SCRG1 (stimulator of chondrogenesis 1)
- APBB1IP (amyloid beta precursor protein binding family B member 1 interacting protein)
- IFIT2 (interferon induced protein with tetratricopeptide repeats 2)
- SLC22A1 (solute carrier family 22 member 1)
- SLC22A8 (solute carrier family 22 member 8)
- GPR150 (G protein-coupled receptor 150)
- C9orf43 (chromosome 9 open reading frame 43)
- SFTA2 (surfactant associated 2)
- ELFN2 (extracellular leucine rich repeat and fibronectin type III domain containing 2)
- GOLGA8K (golgin A8 family member K)
- SERTM2 (serine rich and transmembrane domain containing 2)
- BTNL2 (butyrophilin like 2)
- MLANA (melan-A)
- TEX12 (testis expressed 12)
- PCDHB12 (protocadherin beta 12)
- BEAN1 (brain expressed associated with NEDD4 1)
- ESR1 (estrogen receptor 1)
- HK3 (hexokinase 3)
- IL31RA (interleukin 31 receptor A)
- MCF2L (MCF.2 cell line derived transforming sequence like)
- TCL1B (TCL1 family AKT coactivator B)
- INSYN1 (inhibitory synaptic factor 1)
- RAB40A (RAB40A, member RAS oncogene family)
- AZU1 (azurocidin 1)
- VCX (variable charge X-linked)
- RPS6KA3 (ribosomal protein S6 kinase A3)
- PHAX (phosphorylated adaptor for RNA export)
- ETFDH (electron transfer flavoprotein dehydrogenase)
- AAR2 (AAR2 splicing factor)
- SIRT2 (sirtuin 2)
- DESI2 (desumoylating isopeptidase 2)
- CEACAM1 (CEA cell adhesion molecule 1)
- FLNC (filamin C)
- BTBD18 (BTB domain containing 18)
- TTC33 (tetratricopeptide repeat domain 33)
- GPHRB (golgi pH regulator B)
- BHLHE41 (basic helix-loop-helix family member e41)
- ME3 (malic enzyme 3)
- TYMP (thymidine phosphorylase)
- CDKN2D (cyclin dependent kinase inhibitor 2D)
- EDARADD (EDAR associated via death domain)
- FRS2 (fibroblast growth factor receptor substrate 2)
- ZNF77 (zinc finger protein 77)
- ZNF470 (zinc finger protein 470)
- TTLL6 (tubulin tyrosine ligase like 6)
- VPS4A (vacuolar protein sorting 4 homolog A)
- KCTD8 (potassium channel tetramerization domain containing 8)
- CCDC178 (coiled-coil domain containing 178)
- ZNF253 (zinc finger protein 253)
- PFAS (phosphoribosylformylglycinamidine synthase)
- CCDC74B (coiled-coil domain containing 74B)
- AHNAK2 (AHNAK nucleoprotein 2)
- NOL10 (nucleolar protein 10)
- TRIM52 (tripartite motif containing 52)
- SCG3 (secretogranin III)
- AGAP9 (ArfGAP with GTPase domain, ankyrin repeat and PH domain 9)
- PDK1 (pyruvate dehydrogenase kinase 1)
- USP13 (ubiquitin specific peptidase 13)
- MMAB (metabolism of cobalamin associated B)
- S100A2 (S100 calcium binding protein A2)
- PAQR6 (progestin and adipoQ receptor family member 6)
- WWOX (WW domain containing oxidoreductase)
- LIPI (lipase I)
- PRICKLE3 (prickle planar cell polarity protein 3)
- ZNF367 (zinc finger protein 367)
- IQCN (IQ motif containing N)
- PTPRU (protein tyrosine phosphatase receptor type U)
- MME (membrane metalloendopeptidase)
- CYP2C8 (cytochrome P450 family 2 subfamily C member 8)
- XRCC2 (X-ray repair cross complementing 2)
- SYT7 (synaptotagmin 7)
- PIP5K1C (phosphatidylinositol-4-phosphate 5-kinase type 1 gamma)
- ADRA2A (adrenoceptor alpha 2A)
- ZNF843 (zinc finger protein 843)
- OR2F1 (olfactory receptor family 2 subfamily F member 1)
- NTSR1 (neurotensin receptor 1)
- C2CD4D (C2 calcium dependent domain containing 4D)
- TAS2R20 (taste 2 receptor member 20)
- ABCC2 (ATP binding cassette subfamily C member 2)
- ABCA1 (ATP binding cassette subfamily A member 1)
- KIRREL1 (kirre like nephrin family adhesion molecule 1)
- TTLL1 (TTL family tubulin polyglutamylase complex subunit L1)
- CSNK2A1 (casein kinase 2 alpha 1)
- RBM27 (RNA binding motif protein 27)
- TFAP2C (transcription factor AP-2 gamma)
- CYB5R3 (cytochrome b5 reductase 3)
- DNMT3A (DNA methyltransferase 3 alpha)
- KIF21B (kinesin family member 21B)
- TSPAN5 (tetraspanin 5)
- POLA1 (DNA polymerase alpha 1, catalytic subunit)
- VPS52 (VPS52 subunit of GARP complex)
- WSB1 (WD repeat and SOCS box containing 1)
- FBXL7 (F-box and leucine rich repeat protein 7)
- USP3 (ubiquitin specific peptidase 3)
- HAPLN4 (hyaluronan and proteoglycan link protein 4)
- PAPPA (pappalysin 1)
- C14orf132 (chromosome 14 open reading frame 132)
- FCGBP (Fc gamma binding protein)
- CUL5 (cullin 5)
- PANX1 (pannexin 1)
- ANKMY1 (ankyrin repeat and MYND domain containing 1)
